# Penciclovir-1200 mg/kg in Corn Oil-Rat-Kidney-1d

Organism: Rattus norvegicus
Source: Enrichr library DrugMatrix
Set type: genes differentially expressed in rat or human cells and tissues after a compound
Resource: https://ntp.niehs.nih.gov/drugmatrix/

Up-regulated or higher (271):
Med1, C1qc, Slc7a12, Itgb1, Serpini2, Dyrk2, Slc25a52, Cdkn1c, Rab8b, Stat3, Rps19, Selenow, Ppp1r1a, Asic3, Mpp1, Irf2bpl, Ly86, Dnajb9, C1qa, Spp1, Ednrb, Camk2n1, Abi1, Tmed7, Cavin1,
Fkbp5, Klf7, Mmp2, Sert1, Tmed10, Rai14, Rhoa, Slc4a4, Pecr, Klf6, Pgap2, Ipmk, Vps51, Enpp1, Loxl2, Ibsp, Pdia3, Dgkg, Camk2g, Alpk3, Sdf2l1, Rragb, Alcam, Arhgef12, Rbm25l1,
Clcn1, Popdc2, Wdfy1, Rps17, Yme1l1, Dapk1, Pts, Mrps5, Mxd4, Cideb, Paics, Hspa4, Il6st, Med19, Dao, Pcmtd1, Mrpl18, Plpp3, Adipor2, Capn15, Gda, Ube2g1, Mtdh, Adora3, Tpp1,
Irf7, Acp2, Il33, Rpsa, Foxa3, Asxl1, Acta2, Fam120a, Gpr21, Srrm2, Adap2, Galm, Gsta2, Lyz2, Pigr, Kdm5b, Palm2akap2, Atp2b1, Rfc5, Baat, Anp32a, Secisbp2l, Nup214, P4ha1, Gstt3,
Bach1, Mef2a, Hmga2, Rnf166, Cpne3, Lman1, Lamp2, Sppl2a, Qki, F5, C1qb, Fth1, Desi2, Pxmp4, Tnf, Abcc1, Rnls, Ak3, Nlgn2, Prlr, Lrp6, Tob2, Cdc42, Pals1, Phlda1,
Bmpr1a, Mrpl45, Cdk19, Tsc22d4, Usp2, Utp3, Mycbp2, Abcb10, Papolb, Dcn, Brd2, Oxr1, Tcf4, Acsl1, Sars1, Rabl6, Tsc22d2, Ghdc, Ppp4r3a, Pdpk1, Dnajc3, Wdr37, Usp7, Galnt2, Abcc4,
Mapre1, Zfp354a, Pcmtd2, Creg1, Mrpl43, Hspa5, Usf2, Ube2r2, Hao2, Ctsd, Rps8, Chst10, Klf9, Agtrap, Bmpr2, Smndc1, Tmem252, Smad5, Cfl1, Jmjd1c, Banf1, Add3, Scn4a, Kmt5a, Eps8,
Rbms3, Hrg, Wsb2, Vdr, Ctsl, Tacr1, Papola, Spop, Zbtb7a, Myo9b, Syt17, Pabir1, Psma4, Ube2b, Pdlim5, Espn, Etv5, Spon1, Itm2c, Cldnd1, Casr, Inhbe, RT1-DMb, Cd47, Ints13,
Cdc50a, Ahdc1, Ccdc86, Cpd, Ndfip1, Dnttip2, Cisd2, Faap24, Wbp1l, Hectd1, Fcgr3a, Klf4, Txnip, Cxxc5, Ttc9c, Glod5, Kmt2e, Ccng1, Nptxr, Clic2, Tyrobp, Tor1aip1, Prelid1, Hip1, Map3k12,
Zfp462, Mag, Zdhhc20, Enpep, Ctss, Ddx24, Nfib, Bcr, Eif3a, Src, Hp, Tsn, Msl2, Arpc1b, Mgat3, Trio, Mgll, Fyttd1, Csde1, Maf, Cul3, Msi2, Tmed9, Rbbp7, Ybx1,
Dusp2, Gpatch8, Ccnt2, Stt3b, Rpp14, Magt1, Glul, Mtmr9, Stx7, Ptprj, Pld2, Ddx6, Ppp3ca, Isg20l1, Sertad2, Copz1, Uqcrh, Mterf4, Pum1, Hnrnpa1, Chd4

Down-regulated or lower (329):
Tsc22d1, Grhpr, Mrfap1, Vdac2, Hnmt, Furin, Kiaa1191, Defb1, Sft2d2, Prdx1, Degs1, Iah1, Hspe1, Galnt11, Ndufs7, Spats2, Pyroxd2, Hipk1, Maf1, Pfdn5, Ninj1, Rps6, Aadat, Msmo1, Pnpla2,
Copa, Rab29, Pah, Rab3ip, Acadvl, Sparc, Aifm1, Rpl29, Atp5pb, Tardbp, Nherf1, Calb1, Tarbp2, Atp5f1a, Ndrg1, Decr1, Gstp1, Scoc, Cx3cl1, Entpd4, Vps29, Atp5mc2, Abhd17c, Cd63, Pgam1,
Ssna1, Cela1, Acss2, Mcee, Aldh6a1, Sod1, Slc37a4, Comt, Eif4g2, Cxcl12, Tln1, Akr1a1, Itpa, Sptbn1, Slco1a1, Oplah, Tff3, Etnk1, Cmbl, Ldhal1, Ehd1, Rhot1, Glb1, Gsta3, Pccb,
Agxt2, Gc, Cib1, UGT1A6, Higd2a, Sumo3, Slc19a1, Snx5, Bri3, Slc22a18, Fbp1, Atp5mc1, Atrnl1, Rps20, Marchf6, Mrps25, Pkig, Mpc1, Sar1b, Ppp1cc, Rmnd5a, Commd8, Aif1, Slc25a3, Sdhb,
Pitpnb, Rab11a, Ndufa5, Prodh2, Npc2, Ndufb5, Slc6a18, Odc1, Bkgd, Nit1, Trappc1, Pgk1, Dpp4, Hdac6, Apcs, C18h18orf32, Immt, Tagln2, Coa5, Larp4b, Nme2, Gpx3, Mat2b, Cycs, Abca2,
Tpcn1, Selenbp1, Coprs, Ldhd, Upb1, Map4k3, Rps11, Plbd2, Wdr13, Cox7a2l, Tprg1l, Rpl23, Hsbp1, Cryz, Stmn1, Acsm2, Sdcbp, Cndp1, Epcam, Igfbp5, Srsf5, Ezr, Nit2, Tmem50b, Fbxw11,
Msrb1, Tmlhe, Nid2, Ndufb8, Pttg1ip, Nat8f3, Nap1l4, Nnt, Bdh2, Tubb4b, Rida, Gclc, Tspan3, Nipsnap1, Anxa5, Tst, Ldhb, RGD1564906, Psat1, Ndufa10l1, Lhpp, Anapc5, Hadhb, Uqcrc2, Abhd14b,
Rufy3, Atp6ap2, Idh3g, Tbce, Mrpl15, Crtap, Cops9, Taldo1, Atp5f1d, Pgap6, Guk1, Cotl1, Septin4, Haao, Smim7, Ctbp1, Ccdc47, Rnf5, Osgin1, C13h1orf115, Ces1c, Cisd1, Dusp11, Atp5f1c, Kank1,
Dmgdh, Acsl3, Rpl6, Tgm2, Stmp1, G0s2, Fn3k, Spp2, Slc35b3, LOC685548, Khk, Pck1, Sostdc1, Gatm, Hmgn1, Hacl1, Selenop, Rps3a, Acaa2, Mbd3, Dio1, Samm50, Mif, Btbd1, C5h1orf210,
Rtl8a, Acaa1b, Gamt, Myh9, Lrpap1, Sec11a, Psph, Cstb, Mrps33, Atp5po, Mccc1, Retsat, Dram2, Pgrmc1, Crym, Ahcy, Micos10, Hcfc1r1, Snx3, Slc3a1, Wdr1, Hbs1l, Adss2, Zfand6, Copb2,
Wbp2, Fbln5, Hexa, Ethe1, Esd, Dusp7, Ubqln1, Fuom, Gdi2, Dpp7, Trim28, Rnasek, Dnpep, Atp5mc3, Mdh2, Krt7, Cmtr1, Calml4, Atp6v1a, Lrp2, Mrps24, Thnsl2, Snw1, Btbd2, Bsg,
Macrod1, Dhrs1, Lamtor1, Fmo1, Slc22a1, Fmc1, Me1, Cox7b, Akr7a3, Btf3, Kgd4, Pex13, Fxyd2, Rbpms2, Pbld1, Anpep, Col4a5, Tbca, Prdx2, Slc22a2, Acadm, Sub1, Gnb1, Ap2m1, Cox5a,
Grpel1, Kifc1, Scnm1, Lactb2, Sdf4, Ugdh, Nrep, Mrps23, Dusp3, Dcxr, Cltrn, Oxa1l, Fbxo9, Rps15, G6pc1, Clk4, Amfr, Acy1, Folr1, Clpx, Acox1, Dab2ip, Eef2, Rack1, Cmpk1,
Calm3, Txn1, Lamp1, Eci3
